Tweak Fn14 Post-Angioplasty Restenosis GSE114166 1
Mus musculus, Enrichr library RNAseq Automatic GEO Signatures Mouse

Study: GSE114166
Set type: genes differentially expressed between conditions of a GEO RNA-seq study

Up-regulated or higher (250):
Birc3, Art4, Rhbdf2, Kif2c, Rnf213, Phf11b, Sorcs1, Robo1, Psd, Sohlh2, Traf3, Ndc1, Slc7a7, Prr11, Wdr90, Ccnf, Micall2, Cpne4, Rrad, Rad54l, Pclaf, Ctps1, Mcc, Saxo6, Ccna2,
H2ac11, Mybl2, Cxcl2, Pla2g4c, Raet1d, Tedc1, Traf1, Gjb5, Gm11218, Il1rl1, Lmnb2, Aurkb, Enpp2, Cenpl, Cks2, Nek2, Slc35g1, Xkr5, Foxm1, Gbp3, Serpina3h, Pif1, Nasp, Rrm2, Lxn,
A730049H05Rik, Cd44, Kcng4, Eno2, Igdcc4, Ubd, Hmgb3, Hat1, Bub1b, Abcb1b, Dsn1, Tmem35a, Incenp, Arhgef3, Pkd1l1, Nfkbia, Fsd2, Shisa4, Prc1, Kpna2, BC055324, Ltc4s, Col6a4, Fbxo5, H2ac12,
Slc16a9, Sinhcaf, Polh, Tpx2, S1pr3, Csmd1, Vangl2, Cit, Nup107, Gjb4, Msc, Rtn4r, Cxcl9, Nfkb2, Ticrr, Haspin, Sox4, Myh15, E2f7, Ralgapa2, Ifi47, Ankrd33b, Gm28802, Ccl7, Lig1,
H2-K1, Bard1, Dlgap5, Syt13, Tapbp, Ifngr1, Pbk, H2ac22, Dram1, Ninl, Samd14, Cenph, Wdhd1, Cdca5, Cenpu, Tnfrsf9, Pole, Exo1, Pnoc, Cenpn, Pask, Fanca, Recql4, Stx11, Cdca2,
Col22a1, 4930579G24Rik, Trip13, Kif20a, Mycl, Rad51ap1, E2f8, Tnfsf13b, Ccnb2, Mms22l, Atrnl1, Pkmyt1, Rtel1, Dhfr, Dclk1, Rhbdl3, Nsl1, Bcl2l15, Nfkbie, Gbp5, Myb, Il1rl2, Spag5, Birc2, Prim1,
Ifi44, Gfra2, Melk, Cdc45, Oip5, Vash2, H3c2, Nckap5, C3, Nmi, Eme1, Chaf1b, Bace2, Dscc1, Ccl9, Ccl20, Cxcl16, Flacc1, Mex3a, Zfp708, Ska3, Dnmt1, H2bc9, Casp4, Slc2a6,
Knstrn, Racgap1, Gm8941, Tmem151b, Adtrp, Chtf18, Tyms, Adamts14, Pole2, Skp2, Mad2l1, Rad51, BC030867, Rnf112, Fgf1, Plk2, Phf19, Cdc6, Rhbdl2, Itih5, Kif14, Hmgb2, Serpina3g, H3c8, Kif18b,
Des, Mmp9, Slamf8, Fancd2, Tk1, Gjc1, Hirip3, Mcm6, Lurap1l, Prdm11, Iqgap3, Mcm10, Arhgef39, Zfp36l1, Gjb3, Ccnb1, Neil3, Dna2, Map2k6, Mcm4, Arhgap19, Ska1, Wdr62, Uhrf1, Map4k4,
Kifc5b, Phf11d, Ggt6, Pold1, Ncaph, Kcnn3, Oas3, Sp110, Cdca7l, Prim2, Msh6, Rigi, Crym, Tnfaip3, H2bc11, Gbp6, H2-Q4, Cdhr1, Cxcl10, Fanci, Spdl1, Lrrc55, Mtfr2, D630003M21Rik, Neurl1b

Down-regulated or lower (250):
Hid1, Vat1l, Olfm2, Fst, Klf2, Acta1, Nkd1, Csrp1, Lrtm1, Igsf8, Akp-ps1, Fam174a, Pth1r, Thnsl2, Inpp5a, Comp, Cnn2, Ccdc42, Hacl2, Atp10a, Gp1bb, Gad2, Gm38317, Rdm1, Gm7887,
Mafk, Fgf18, Tbxa2r, Marveld1, Fam131a, Kcna5, Tmem151a, Arsi, Ntng1, Pofut2, Tns4, Phf1, Mrgprf, Prss35, Hebp1, Adamts16, Card19, Maoa, Galnt17, Pdzd7, Tent5b, Fstl3, Rara, Drc2, Crebl2,
Dmpk, Susd5, Csdc2, Pmp2, Fos, Eda, BC029214, Crlf1, Calml4, Gm7293, Adipor1, Plin4, Pcsk5, Fhl5, Sh3bgr, Galnt10, Bmp6, Trpm5, Ckb, Wnt9a, Atp5mc2, C130074G19Rik, Fgfrl1, Nrbp2, Thra,
Gsn, Tagln, Cryab, Clcf1, Ctif, Trib3, Bag2, Pdlim2, Pygb, Pmp22, Myo1d, Slc16a11, Adra2a, Atp2a3, Prrt4, Atp8b2, Nrn1, Vip, Apod, Jam2, Chrd, Adamts17, Gm5526, Prkcg, Pbxip1,
Capn12, Id3, Lingo3, Kcnh1, Tmem119, Scrn1, Rtn2, Septin8, Sema3f, Colec11, Ahrr, Abcb9, Sema5b, Itgb5, Ccn5, Ltbp1, Myo1c, Atoh8, Peg10, Ackr4, Pir, Nxph3, Ism1, Aldh1a7, Paqr6,
Castor1, Mmp17, Bmx, Tmie, Tsc22d3, Zbtb7b, Podn, Gria1, Eva1b, Fras1, Zc2hc1c, Pi16, Fbxl22, 2900026A02Rik, Smim1, Arhgef7, Lrp2, Tmem40, Insc, Diras2, Mxra7, Adcy5, Kazald1, Ctnna3, Dysf,
Rab3a, Upk3b, Hr, 4930426L09Rik, Trnp1, Hspb7, Eps8l2, Cdkn2b, Ecel1, Tnnt2, Gjb2, Hdac5, Cadm4, Tmem158, Lmcd1, Sertad3, Cnn1, Myo7b, Me1, Golga2, Msrb1, Rab40b, Gdf15, Hspb6, Rgcc,
Tmem132b, Rasgrp2, Myl9, Atp6v0a4, Sned1, Acyp1, Ficd, Cyb5r1, Vsir, Mmp28, Tcta, Pfkp, Lims2, Wwc1, Hcfc1r1, Tpm2, Vnn1, Copz2, Tmem63a, Ctf1, Tmem62, Gm21988, Acta2, Crispld2, Jph2,
F2r, C1qtnf5, Ntf5, Cacna1g, Tmt1a, Id4, Slc52a3, Nkain4, Slc44a2, Gng4, Egfl8, Timp3, Serpinb6c, Prrt2, Tom1, G0s2, Tspan17, Clec11a, Serpinb1a, Atf3, Ackr3, Acot2, Arhgef25, Zbtb4, Id2,
Impdh2-ps, Cmklr1, Hspb1, Unc119, Slc4a2, Fgf16, Nxnl2, Ndrg4, Tinagl1, Pdlim7, Unc5b, Boc, Prrx2, Vill, Olfml2a, Myadm, Cavin1, Ehd2, Nat8l, Smoc1, Fhl1, Bcl2l2, Hs6st1, Rgs6, Snta1
